FLNB
Homo sapiens, Harmonizome dataset LINCS L1000 CMAP CRISPR Knockout Consensus Signatures

filamin B, beta. This gene encodes a member of the filamin family. The encoded protein interacts with glycoprotein Ib alpha as part of the process to repair vascular injuries. The platelet glycoprotein Ib complex includes glycoprotein Ib alpha, and it binds the actin cytoskeleton. Mutations in this gene have been found in several conditions: atelosteogenesis type 1 and type 3; boomerang dysplasia; autosomal dominant Larsen syndrome; and spondylocarpotarsal synostosis syndrome. Multiple alternatively spliced transcript variants that encode different protein isoforms have been described for this gene. [provided by RefSeq, Nov 2009] (NCBI Entrez Gene Database, 2317)

Link: https://ncbi.nlm.nih.gov/gene/2317
Set type: gene perturbation
Association: gene-gene associations by differential expression of gene A following perturbation of gene B
Measurement: gene expression by L1000 assay

Increased expression (249):
MAGEA3, LEF1, LTF, PRAME, RCAN1, MAGEA12, S100A8, CYTIP, H2AC6, CXCL1, DIPK1A, CYP27B1, AOC1, EGR1, INHBA, TSC22D1, EIF1AY, IL7R, CCN2, GREM1, OLFM4, TBC1D31, SELENBP1, RPS4Y1, CTSZ,
ANPEP, RGS10, MYB, MAGEA1, SRGN, H2BC5, PLAT, IL27RA, HSPA1A, RESF1, MAL, JCHAIN, KRT15, SLC7A11, ADD3, TOB1, SERPINE2, MID1IP1, EIF5, CCR7, SLC3A1, CA12, S100A12, LGALS13, CXCL5,
PTBP3, CALML4, MICB, S100A9, PLCB4, UFM1, PELI2, DERA, ZNF281, CDC42EP3, ALOX5AP, CXCL8, LCN2, COL11A1, LAMB1, ITK, JARID2, HSD11B2, PODXL, DOCK10, MYO5A, NFIL3, CSRP2, OARD1, SLC25A13,
RGCC, SLC2A3, CHAC1, KLF9, PGGHG, CEMIP, HTATIP2, THBS2, SSX1, XK, SIAH2, CFB, BAZ2B, PCK1, FZD7, CHEK1, CCNA2, PBLD, RELB, NAT1, PDZK1, GADD45A, TKTL1, LXN, SUGCT,
CHD7, KDM5D, SCNN1A, CDH17, OLR1, TFF3, SRP72, EVI2A, STAT1, H2BC12, ITGA6, ZEB2, BIRC3, PTGER4, ADM, PITX3, HOXB7, COTL1, ATF3, NAV3, WAC, PMAIP1, MAGEA4, CRISPLD2, CEBPG,
BAG3, PDZK1IP1, CLNS1A, PLAUR, INPP4B, ADAMDEC1, PPP6C, TBC1D4, SCGB2A1, CD55, HSPA2, DEPTOR, MGAM, GAB2, SHTN1, CHST11, LRIG1, CD3D, ATP6V1D, NOX4, RCBTB2, SLC22A4, PDCD10, POU2AF1, LSM8,
RHOBTB1, CEL, MAP4K4, ACE2, CPM, CCDC68, GNA13, ALDH3B1, GALC, RBM48, TM4SF20, ZFP36, LRRC8D, RCBTB1, RSF1, PPP1R15A, TNFAIP3, SFRP1, IFI16, WIPF1, STC2, LRRC15, SMPDL3A, FYB1, PRKAA1,
ISG20, EPCAM, HCP5, CLPX, CKAP4, SAV1, UPF3B, GPATCH8, SULF1, TNIP1, HOXC6, NEO1, TFF1, FABP1, USP9Y, THAP9-AS1, RMND1, BBOX1, MECOM, CDKN2A, ATP6V0A4, SLC12A1, CAVIN3, ENPP2, CEP68,
DDX43, ADPRM, KCNJ15, NFYB, IGFBP4, PCOLCE, STC1, MT1X, AGPS, FKBP11, ZKSCAN1, FGF9, DCK, AGTPBP1, RASGRP1, CHORDC1, NBR1, MMP11, SEPTIN11, B3GNT2, DPEP3, LOX, MAP1LC3B, PTPRG, ACOT13,
FOSL2, POSTN, KPNB1, BCL2A1, ADAM10, SERPINB1, ZMAT3, GOLM1, TXN, CRABP2, DDX10, DDX3Y, VLDLR, GRSF1, CTSB, ANTXR1, PLCL1, SLC16A4, GAPVD1, LGALS4, USP15, PMEL, CHPT1, ERCC5

Decreased expression (250):
HOPX, EIF5A, CPE, XIC, PEG3, DNAJA3, MYBPC1, GPC3, LPCAT1, RNASE1, SELENOP, AKR1C1, SNAP25, SERPINA3, AKR1C2, PPP1R3C, DAPK1, DLK1, DHRS2, HSD17B2, F3, LGALS1, PTN, FXYD6, MGP,
PIN1, CLU, NDRG2, SPARCL1, PDLIM3, CADM1, ENPP1, RNASET2, CYB5A, CCNB1, SPINK2, LMO3, ANXA6, EEF1A2, RNF128, VDAC1, MPZL2, FASN, REEP1, RNF167, CCK, GPX3, ANXA10, CREB3L2, AKR1C3,
EPAS1, ADGRG2, P4HB, TESC, AMIGO2, MBOAT7, SDC2, CEP15, SLN, NPTX2, THBS4, ADIRF, BLTP2, SLC38A1, CST3, TMT1A, FGF13, PLK1, VSNL1, GPX2, ARHGAP29, NRN1, CYRIA, GUCY1A1, TMSB15A,
NPRL2, NPIPB3, TSPAN13, ENC1, RPA3, CRIP2, TSPYL5, TENT5A, ZNF589, TRAPPC3, SLC17A7, ITIH2, MMP7, TAGLN2, IGF2BP3, ACTC1, HSPB8, FABP7, SYT1, MAOB, LYVE1, CX3CR1, CGRRF1, BEX1, COPS7A,
BCAP31, TSPO, TIMP1, SCRG1, SNRNP25, ENTPD3, SLC6A14, CDCA4, KRT17, CLTB, PCP4, RPL10, CP, MACROH2A1, ACAT2, NIBAN1, PRELP, ITM2A, LYPD3, SLC35G2, GRB7, AGR2, CDO1, SMC1A, PPP1R1A,
APLP2, FGL1, PGAM1, PPP3CB, AKR1B10, NRGN, IGFBP5, KLHDC3, LDOC1, KRT7, C7, CD300A, DCXR, ATP2B2, MT1M, CLDN1, CCND2, SPRED2, CHRDL1, DES, A2M, KRT23, APOL1, ALOX5, ALB,
TMBIM1, ALOX15B, NOTCH2NLA, ACTA1, COL4A5, RBBP7, SV2A, PPL, HAUS2, OLFM1, PKIA, NTAN1, UPK1A, DMD, MAP2, FXYD1, COMT, MYOC, ARL6IP1, DKFZP586I1420, NFIB, SRM, TRIM29, NCAM1, NBEAL2,
SH3BGRL, PLA2G2A, SNX7, MEF2C, AQP4, TMEM106C, RAMP1, ZBTB20, GLUL, SPINK1, DIRAS3, BAD, CBR3, SERHL2, HMGCS1, TCEAL2, ID1, DCTPP1, INHBB, IGSF1, GDPD3, MT3, TPGS2, NPY1R, FGA,
GCHFR, OBSL1, KLHDC8A, PGC, GJA1, ASGR2, TNNC1, ABHD17A, CGA, GUSB, LY86, PSMC3, AHSG, COMMD4, DHDDS, ARID4A, AMBP, SASH1, BACE2, FNDC4, VSIG4, PRR11, SLC75A1, CRP, CPVL,
CFH, VTCN1, PLCD1, RASL12, HS3ST2, CARHSP1, CRLF1, EMP2, SYN1, CKMT2, FDPS, QTRT1, FOLR2, SLC34A2, SYT17, FOXC1, ILK, MYH11, SFTPA2, EIF1AX, NFATC3, PRKCZ, EIF3G, SELENOW, VPS35
